RARS2
Homo sapiens, Harmonizome dataset CM4AI KOLF21J CRISPRi Gene Perturbation Atlas

arginyl-tRNA synthetase 2, mitochondrial. The protein encoded by this gene is an arginyl-tRNA synthetase that is found in the mitochondrial matrix. Defects in this gene are a cause of pontocerebellar hypoplasia type 6 (PCH6). [provided by RefSeq, Oct 2008] (NCBI Entrez Gene Database, 57038)

Set type: gene perturbation
Association: gene-gene perturbation associations by differential expression of gene A following perturbation of gene B
Measurement: gene expression by RNA-seq

Increased expression (293):
CCIN, SPINK4, TNFRSF6B, PCDHB7, PCDHB8, ELMO3, HORMAD1, PDZD9, GJB5, HBA1, SSTR5, DIRAS2, SPINT3, REN, KNG1, NPPB, PCDHA2, CD300LG, DNAI2, KLF17, TAS2R5, FABP9, CST11, COL20A1, CD6,
CHADL, NR1H4, SLC26A1, LIPN, ARHGEF15, GFI1, KLLN, MPP4, ITIH2, SLC22A7, ZNF804B, CYGB, ACADL, CD33, OR6B3, CLEC2B, CD226, NRGN, LOXL4, SLC39A12, GPR101, RFPL2, THRSP, HAS1, BSX,
GUCY2D, CACNG1, MGARP, MS4A18, ACVRL1, KYNU, SPDYE11, PNOC, MISP, KIF19, OR9H1, CBY2, TOMT, TMEM271, H4C1, STYXL2, ERVW-1, YIPF7, MCHR1, SPI1, DNAAF1, STX11, FMO2, TMPRSS4, TENT5D,
DNAAF6, ERLN, PNMA6F, ZNF475, ANKRD42-DT, C17orf113, H3-7, TMEM238L, SMIM35, OR52P1, SERTM2, LY6L, ACP4, UBE2L5, WDR64, MIOX, TBX3, TPTE, OVOL3, SCRT1, ZIC4, NPIPB9, CXCL16, UROC1, CD79A,
C3orf80, ZSWIM2, DSG1, CLDN5, C1QTNF1, PIWIL3, XKR3, LY6H, LY6K, ZNF705A, GATA1, TUBA4B, OR13H1, LRRC73, TAS1R1, MPPED1, C7, GLIPR1L2, MS4A13, TMIE, POPDC2, HGFAC, ART1, SLC6A17, TAF7L,
CBX8, MAB21L2, GABRR2, C2CD4B, FOXE3, LMOD2, TAT, KCNN4, ADAM2, SLC7A9, PCDHGB4, TFAP2A, KCNK4, IGFBP1, RFPL1, ADGRA1, BTNL2, KNCN, ARR3, CRYBB2, ANKRD63, SOD3, PPP1R14D, CER1, B4GALNT2,
IP6K3, LHX5, HSD11B1, BCL2L15, TCAP, GPR150, POU4F2, SERPINB5, GJB6, ZNF831, SIGLEC11, FCRLB, P2RX1, LRRK2, C8orf89, KLK15, EGR2, ILDR2, CHRNA6, SVOP, LY96, SLC17A8, MORN5, GOLGA8K, POU5F2,
DNAJC28, FOSB, NELL1, NUTM2D, ACKR2, BHLHE22, ITLN1, LAMP5, FIGLA, APOL3, DCAF8L2, DNAJC22, IL12A, ZPLD1, DEFB134, ZNF396, PMP2, ZNF648, CARD9, DMRTC2, PLA2G1B, ABCA13, CEACAM18, POU5F1, ANGPTL5,
NDUFS2, CCDC158, GABRR1, NR1D1, RYR2, PPP2R3B, ORC1, WRAP73, CCDC60, FBXW12, MSH3, RPS25, TRPV4, PSMA7, DERA, CDK14, RPL5, ABRACL, EEF1B2, FAM151B, MAP3K21, KLHL13, CR2, CALN1, TSPEAR,
CHMP1A, CDH1, BRI3, CNTNAP4, KLK5, SFRP2, TGFB3, GLRB, KY, CABCOCO1, KLHDC8A, YPEL4, RAG2, SGCG, CFP, FOSL2, TRIM47, SLC23A1, IL2RB, DCAF12L2, FAM20B, ATP5MC2, MTCH1, CUEDC2, FERMT2,
ATAD1, LFNG, SRCIN1, ISCA2, TMEM178A, TMEM14C, TRIB2, VPS13C, TOP1MT, DSCC1, ZHX1, SH3GL2, SDR42E2, ARFGEF1, BAIAP2L1, D2HGDH, KPNA3, RPL11, RGS5, CEP112, NSMCE3, RB1CC1, ASH2L, VIM, LRRC3,
ZNF695, RBX1, FSTL4, CASD1, COX5A, ACTC1, CHD1L, ZNF629, CARD8, PHF20, LCN2, REPS1, EFNB1, IL1RAP, RNF212, TEDC2, ECPAS, METRNL

Decreased expression (117):
SMIM41 HTRA3 GREB1L H4C2 JAM2 C1orf74 PON3 RGS11 INSL6 CAPN3 SEMG1 RTP1 EPOP ZNF365 PIRT XKRX FGF21 CPED1 ACTL8 ADAD2 SCRG1 SAXO5 SACK1A NCCRP1 OIT3
HPCAL4 SLC5A4 MEIOSIN CSDC2 GRIN3B CDH22 GARIN1A TEX29 PKDREJ CRYBA1 KRT222 VEGFD ASB14 NRBF2 FOXI3 ATOSB ATP13A1 FAM219A CRCP ORC3 ZBTB24 RARS2 PABPC4 ZC3H10 CDIPT
RABL3 GABRB2 PAQR4 MSS51 YWHAG RBBP8 TEAD4 MRPS23 LPCAT4 FIGNL2 KIF27 SPDYE10 SANBR CDK12 MXI1 TOR1B STOML1 HERC6 TMEM125 FZD7 HSH2D MSANTD2 CCDC137 RRM2 NYAP1
TRMT61B PANO1 CCL28 MAPRE3 NUMA1 TRUB1 CTNNB1 PNPO PDIA5 ICAM3 ARHGAP22 SLC35D2 MTMR14 PTPN23 SLC67A1 TDRD1 BTN3A3 CA4 RHPN1 CNTD1 PEX12 CD96 GALR1 TAPBP EMC8
TTC9 NUP98 ERCC5 ZNF432 PDIK1L RDH11 MSRB3 PLEKHF2 NOMO2 SH3BGRL2 GPRC5C MCM2 ZNF230 DOHH CREBL2 ZNF623 HSPA12B
